# CRCGN010_HEPG2_24H:C18

Organism: Homo sapiens
Source: Harmonizome dataset Carcinogenome Chemical Perturbation Carcinogenicity Signatures
Set type: small molecule perturbation
Association: gene-small molecule perturbation associations by differential expression of gene following small molecule perturbation
Measurement: gene expression by L1000 assay

methylethylketoxime 1.24 um perturbation at 24 h in HEPG2 (Carcinogenome)

Increased expression (19):
- GSTZ1 (glutathione S-transferase zeta 1)
- ADGRE5 (adhesion G protein-coupled receptor E5)
- EAPP (E2F associated phosphoprotein)
- MYLK (myosin light chain kinase)
- RRS1 (regulator of ribosome synthesis 1)
- PPARG (peroxisome proliferator activated receptor gamma)
- JADE2 (jade family PHD finger 2)
- CARMIL1 (capping protein regulator and myosin 1 linker 1)
- NOL3 (nucleolar protein 3)
- SQOR (sulfide quinone oxidoreductase)
- SCRN1 (secernin 1)
- GPATCH8 (G-patch domain containing 8)
- SIRT3 (sirtuin 3)
- ZNF589 (zinc finger protein 589)
- LPAR2 (lysophosphatidic acid receptor 2)
- PYDC1 (pyrin domain containing 1)
- SMAD3 (SMAD family member 3)
- TBC1D9B (TBC1 domain family member 9B)
- CYCS (cytochrome c, somatic)

Decreased expression (24):
- LDHD (lactate dehydrogenase D)
- GOLT1B (golgi transport 1B)
- HSD17B11 (hydroxysteroid 17-beta dehydrogenase 11)
- KDM3A (lysine demethylase 3A)
- THAP11 (THAP domain containing 11)
- CCNB2 (cyclin B2)
- FASTKD5 (FASTK mitochondrial RNA regulator 5)
- DSG2 (desmoglein 2)
- MAP4K4 (mitogen-activated protein kinase kinase kinase kinase 4)
- TLR4 (toll like receptor 4)
- HERPUD1 (homocysteine inducible ER protein with ubiquitin like domain 1)
- CDKN1B (cyclin dependent kinase inhibitor 1B)
- OXA1L (OXA1L mitochondrial inner membrane insertase)
- YME1L1 (YME1 like 1 ATPase)
- TLCD3A (TLC domain containing 3A)
- ATP6V1D (ATPase H+ transporting V1 subunit D)
- LSM6 (LSM6 homolog, U6 small nuclear RNA and mRNA degradation associated)
- IFRD2 (interferon related developmental regulator 2)
- EIF5 (eukaryotic translation initiation factor 5)
- VDAC1 (voltage dependent anion channel 1)
- CD58 (CD58 molecule)
- SNCA (synuclein alpha)
- ZW10 (zw10 kinetochore protein)
- PALS1 (protein associated with LIN7 1, MAGUK p55 family member)
